# GR-103691

Organism: Homo sapiens
Source: Enrichr library LINCS L1000 Chem Pert Consensus Sigs
Set type: genes differentially expressed after treatment with a drug or compound
Resource: https://maayanlab.cloud/sigcom-lincs/#/Download

Up-regulated or higher (248):
DSG1, DUSP5, TUBA1A, RDH11, MSMO1, RHOB, EPHA4, POLR2J, CD99, PIK3CB, CNN3, CRISP3, ADRB2, AGAP1, PGD, RAP2C, STEAP1, GABRA5, ALDH1A3, IRS1, PI3, NMU, KRT19, HMGB1, FST,
NSDHL, TM4SF1, KLK5, FLG, SERPINF1, SERPINB2, TNS3, EHF, EIF4G1, IGFBP2, SHTN1, ALDH3A1, TCTA, INHBA, NAMPT, MICAL2, LSS, EREG, SIRT3, RIMS3, ENO2, NPEPL1, SLURP1, CHI3L1, CRABP2,
CALD1, VPS28, PILRB, KLK11, S100P, SPRR1B, ARPC1A, SPRED2, PANK3, CYFIP1, ACSL3, NPTXR, KLK10, DUSP3, UBE2M, LRP8, TYROBP, TPM4, MID1IP1, VAMP3, ELOVL6, SRI, KRT15, ACACA, UBE2G2,
ADGRA3, S100A9, GLUL, CCK, TGFBR2, PHACTR1, BHLHE40, JMJD6, DUOX1, DPM3, WASL, SLC1A3, NBEA, MYO1D, PALLD, CRCT1, NUAK1, TMSB15A, KRT13, ARHGAP29, ENC1, CAV2, TRIOBP, CLCA2, LDB2,
HOPX, YWHAH, FDPS, CCN2, SLC24A3, FN1, SFN, SELENBP1, KRT1, DHCR24, NUPR1, KRT14, TIMP3, ZBED2, SOX9, CCN1, MUC4, ACTN1, IL1RN, FCGBP, PXDN, CFD, GJA1, NELL2, FADS2,
CST6, PLVAP, TSC22D1, MYO5C, COL5A2, DKK1, KLK8, PITPNC1, IDS, CAV1, DLD, FGFBP1, S100A8, CEACAM6, FASN, ID3, C1RL, ST6GAL1, DHRS3, AQP9, CALM3, SH2B3, NRN1, PYCARD, RGCC,
CHST1, EMP2, HOXA10, HMGCS1, IL18, LEPROTL1, CAB39, ALDH3A2, NDRG3, ARF3, PPP3CB, LY6D, LPIN1, CSTA, STAT6, INSIG2, FCER1G, RPL39L, SREBF2, NRGN, SCD, PSMF1, UGCG, EBP, LCN2,
DHCR7, KRT5, CD9, FDFT1, CYP51A1, KCNMA1, ERG28, IDI1, AMDHD2, NDUFA3, KLF10, PLAU, ACAT2, INSIG1, BIK, KRT6A, TM7SF2, GGA1, LDLR, TP53I11, POLR2I, FADS1, CKB, EFHD2, HLF,
ACOT9, SULT1A1, EMP1, AHNAK2, GNG11, MID1, MMP9, SQLE, COX6B1, WDR7, CDK14, BEX1, HMGCR, CLU, KLF2, NXN, DMXL2, SATB2, S100A14, CWH43, ARRB2, TNNT1, TPM2, COL11A1, CHST15,
NQO1, MSMB, PDP1, CAPNS1, SCEL, IER3, PCP4, NKX3-1, MMD, SERPINB3, COL6A2, JAG1, GNB1, PHLDA1, SYT1, SC5D, ID2, S100A2, IDH1, CXADR, CS, VCL, IFITM3

Down-regulated or lower (240):
ADAM28, AGA, AGTR1, AIM2, AKR1C3, AKR7A3, ALDH8A1, ALDOB, ALOX5, ANK2, ANP32B, AOC1, ARMCX3, ARPC3, ASRGL1, ATP5MG, BHLHE41, BHMT, BMP6, BST2, C4BPA, CADM1, CALB1, CAPN6, CCNE2,
CCR2, CD38, CDK2AP2, CDK6, CDKN1C, CEACAM1, CFI, CGA, CHEK2, CHGB, CLEC2B, CNIH1, CR2, CRABP1, CXCL14, CYBA, CYTIP, DENND1B, DENR, DEPTOR, DIRAS3, DLK1, DNAJC7, DTX4, DYRK4,
E2F2, EAF2, ECI2, EEIG1, EGFL6, EIF3E, EIF5B, ELF5, ENPP4, ERAP2, ERP29, ERP44, EVI2A, FAM50B, FARP1, FBP1, FGF9, FGFR1, FKBP10, FMO1, FNDC3B, FOLR1, FZD10, GATA3, GATM,
GBP1, GDI2, GGT1, GGTLC1, GLB1L2, GLIPR1, GOLGA8H, GPC3, GRIA2, HERC5, HEY1, HGD, HIP1R, HLA-A, HLA-B, HLA-C, HLA-F, HLA-G, HNMT, HOXD1, HSD17B2, HSP90B1, HSPA5, HSPA8, IDO1,
IFI16, IFI27, IFI44, IFI44L, IFI6, IFIH1, IFIT1, IFIT3, IGF1, IGFBP5, IL17RB, INPP5B, INTS13, IRF8, ISG15, ITIH5, JCHAIN, KCNJ16, KMO, KRT7, LAMP5, LAP3, LARP7, LGALS3BP, LRRC8D,
LSM5, LUM, LY6E, MLLT3, MMP1, MSX1, MT1E, MT1F, MT1H, MX1, MX2, NAV2, NDRG1, NEDD9, NFATC3, NNMT, NRCAM, NTS, OAS2, OASL, OXTR, P2RX5, P3H2, PABPC4, PBLD,
PCDH9, PCK2, PCNA, PCSK1N, PDIA3, PEG3, PELI1, PGR, PLAAT3, PLAC1, PLAT, PLCL1, PPA1, PRPF4, PSMB8, PTCH1, PTN, PUF60, PUS3, PWP1, RBM34, RCAN1, REXO2, RGS10, RHOH,
RNASET2, RPS6KA5, RRAS2, RRM1, RRP8, RSAD2, RTCA, SAMSN1, SCD5, SCGB1D2, SCGB2A2, SEC11A, SELL, SEMA4D, SEMA5A, SERPINA1, SH3YL1, SIDT2, SLC17A3, SLC22A5, SLC35D2, SLC3A1, SLC43A1, SLC7A9, SOX17,
SPINK1, SRGN, STK17A, STT3A, STX18, TAOK3, TAP1, TAP2, TCIM, TCTN2, TDO2, TDRD7, TENT5C, TEX10, TFF3, TIMM9, TLE4, TMEM176A, TMEM176B, TMEM260, TMEM87A, TMX1, TNC, TNFSF10, TPBG,
TRAT1, TRIM22, TRIM68, TSC22D3, TXNDC9, TXNIP, TYMS, UBE3B, UGT2B28, USP47, VLDLR, VNN1, WASHC4, ZBTB20, ZW10
